Organism: Homo sapiens
Source: Enrichr library LINCS L1000 Chem Pert
Set type: genes differentially expressed after treatment with a drug or compound
Resource: https://clue.io/

Up-regulated or higher (24):
- ABCA5 (ATP binding cassette subfamily A member 5)
- ACTB (actin beta)
- AKR1C3 (aldo-keto reductase family 1 member C3)
- ATP6V0B (ATPase H+ transporting V0 subunit b)
- ATXN10 (ataxin 10)
- BAIAP2 (BAR/IMD domain containing adaptor protein 2)
- CAPN10 (calpain 10)
- CCDC144A (coiled-coil domain containing 144A)
- CLOCK (clock circadian regulator)
- FGA (fibrinogen alpha chain)
- GINS3 (GINS complex subunit 3)
- GTF2E2 (general transcription factor IIE subunit 2)
- IQCH (IQ motif containing H)
- ITCH (itchy E3 ubiquitin protein ligase)
- ITGB5 (integrin subunit beta 5)
- LEPR (leptin receptor)
- LHCGR (luteinizing hormone/choriogonadotropin receptor)
- NR0B1 (nuclear receptor subfamily 0 group B member 1)
- NR0B2 (nuclear receptor subfamily 0 group B member 2)
- OR10J1 (olfactory receptor family 10 subfamily J member 1)
- PLS1 (plastin 1)
- PTPN13 (protein tyrosine phosphatase non-receptor type 13)
- SYK (spleen associated tyrosine kinase)
- XBP1 (X-box binding protein 1)

Down-regulated or lower (32):
UTP25, ZYX, COPB2, MYL9, AGXT, ATP2C1, NPY4R, LINC01565, CR2, PSME2, ZNF862, GRK3, BAD, ACTR5, CHIC2, DAXX, TRAPPC6A, OXCT1, ATP9A, ZMYM2, RBM15B, HNRNPD, NOSIP, COCH, STAT5B,
ATP5MJ, BMP5, CFAP410, CD6, VIPAS39, DLEC1, RAI14

Gene list: CPC013 VCAP 6H-s1367-10.0
